# AC-11-SE07_1uM

Organism: Homo sapiens
Source: Harmonizome dataset NIBR DRUG-seq U2OS MoA Box Gene Expression Profiles
Set type: drug perturbation
Association: gene-drug perturbation associations by differential expression of gene following drug perturbation
Measurement: gene expression by RNA-seq

Dose=1uM, Asimadoline, kappa-Opioid Agonists targeting OPRK1 (Novartis, 179340)

Increased expression (2):
ZNF165, MYL2

Decreased expression (2):
BPTF, TMEM243

Link: https://pubchem.ncbi.nlm.nih.gov/compound/179340
